Organism: Mus musculus
Source: Enrichr library RNAseq Automatic GEO Signatures Mouse
Set type: genes differentially expressed between conditions of a GEO RNA-seq study

Up-regulated or higher (250):
AB124611, Add3, Adgrg1, Adss1, Aimp1, Alas1, Anp32e, Apip, Apobr, Arhgap4, Arhgdib, Arhgef39, Arpc4, Art3, Arx, Asf1b, Atp6v0b, Atp6v1d, Aurkaip1, Aurkb, Bag2, Blvrb, Bzw2, Camp, Capg,
Ccnb1, Ccnb2, Ccnf, Cct7, Cd177, Cd52, Cd53, Cdc45, Cdca2, Cdca8, Cdk1, Cdkn2d, Cdkn3, Cebpe, Cenpa, Cenpe, Cenpp, Chi3l1, Chil3, Chst13, Ckap2, Cklf, Cks1b, Cldn13, Cldn15,
Clec12a, Cmpk1, Cnot9, Coro1a, Cox5a, Ctse, Ctsg, Cyb5r1, Cyfip2, Dcp1a, Ddx39a, Def6, Dok3, E2f2, E2f8, Elane, Ephx3, Esam, Etf1, Evi2a, Fabp6, Faiml, Fam111a, Fam117a, Fam133b,
Fam32a, Fbxo5, Fbxw11, Fcnb, Ffar2, Fgr, Fkbp3, Fxyd5, G6pdx, Gal, Gata1, Gm10053, Gm13281, Gm15387, Gmfg, Gmnn, Gprc5b, Gpx1, Gvin4, Gypa, H1f5, H2ac13, H2ac4, H2ac8, H2ax,
H2az1, H2bc24, H2bc8, H4c4, Hba-a1, Hdc, Hipk2, HIST1H2AP, Hmbs, Hmgb2, Hmgn2, Hnrnpc, Ifi27l2a, Ifitm6, Ift140, Il1r2, Il27ra, Ing1, Irf8, Itgb7, Jpt1, Khk, Kif23, Kifc1, Kifc5b,
Klf1, Kpna2, Kpna2rt, Krr1, Lamtor4, Laptm5, Lcn2, Lgals3, Lrg1, Lsm8, Ltf, Ly6a2, Ly6c2, Lyz2, Mad2l2, Map4k2, Mcemp1, Mcpt8, Mdh2, Mefv, Mpo, Ms4a3, Mslnl, Msn, Nans,
Ncf1, Ncf4, Nes, Ngp, Nhp2, Nipsnap3b, Nkg7, Nme2, Cnp, Nt5c3, Nudt19, Nus1, Or51e1, Oxct1, Palm, Pclaf, Pcna, Pcyt1a, Pdgfrl, Pgk1, Pgls, Pglyrp1, Phf5a, Pilra, Pkm,
Plac8, Plaur, Plbd1, Plec, Plp2, Ppig, Ppp1r15a, Pramel61, Prss34, Prss57, Prtn3, Ptpn11, Ptpn7, Ptpre, Pycard, Rab44, Rac2, Rapsn, Rars1, Rcc2, Rfc5, Rgs5, Rhd, Rinl, Rnaseh2b,
Rpl14, Rpl15-ps3, Rpl31-ps8, Rps2, Rps6, Rps8, Rrm2, Ruvbl1, S100a8, S100a9, Scoc, Sdsl, Sec11c, Selplg, Serpinb1a, Sh3bgrl3, Siglecg, Slc39a3, Smarca4, Smox, Smu1, Snrpg, Sort1, Spc24, Spi1,
Stmn1, Tafa4, Taok2, Tfdp2, Tinagl1, Tnfaip8l2, Tnk2, Trim10, Tspan13, Tspan32, Tspo, Tuba4a, Tubb4b, Tyrobp, Ube2c, Ube2l6, Uchl3, Ucp2, Uros, Vdac2, Wbp1, Wfdc21, Zfand2b, Zfp367, Zyx

Down-regulated or lower (250):
1500009L16Rik A930004D18Rik Abi3bp Acan Acta1 Adam9 Adamts2 Adcy2 Adh1 Adipoq Ager Agt Ak3 Aldh1a2 Ankrd50 Antxr1 Apoe Arrdc4 B2m Bace2 Bicc1 Bmp6 Btd C1qtnf3 C1ra
C4b Camk2n1 Cbln1 Ccn5 Ccr7 Cd151 Cd1d1 Cd302 Cdc42ep5 Cdh11 Cebpa Chpf2 Chrdl1 Chst11 Chst15 Cldn10 Clmp Clu Cmbl Cmtm3 Cnmd Cnnm1 Col2a1 Col9a1 Col9a2
Col9a3 Colec11 Comp Cp Cpt1b CR974586.5 Creld1 Crppa Csf1 Cst3 Ctsl Cx3cl1 Cxcl12 Cxcl14 Cyp1b1 Dapk1 Dbp Dennd2b Dgcr2 Dync2li1 Eea1 Lbp Emp1 Emp2 Enpp5
Epdr1 Ephx2 Errfi1 Esm1 Eva1a Fah Fahd2a Fbln1 Fbln5 Fbn1 Fgf7 Fgfr2 Fgfrl1 Fhl2 Fibin Fkbp9 Foxc1 Fst Fstl1 Fxyd2 Gab1 Gadd45g Galnt10 Gas6 Gdpd2
Ggt5 Ghr Gm10600 Gm13301 Gm14326 Gm5859 Gm8340 GM9747 Gosr1 Gpm6b Gpr153 Gpr18 Gpx3 Gpx8 Grem1 Grip2 Gvin2 H2-K1 H2-Q10 H2-Q7 Hapln1 Hmgn3 Hp Hvcn1 Ibsp
Icam1 Ifi211 Ifitm3 Ifnar2 Ift43 Igfbp4 Igfbp5 Igfbp7 Irf1 Ism1 Itm2a Izumo4 Kat2a Kcns3 Kctd12 Kitl Kng1 Kng2 Lamb2 Ldaf1 Lepr Lgals3bp LHFP Limch1 Loxl1
Ltbp2 Mab21l2 Maf Maob Mapk7 Ebf3 Mbl1 Mdk Mmp11 Mpdz Mpg Mpzl1 Mras Mrps31 Msc Nmi Obsl1 Olfml2b P2rx2 Pappa Pcbp4 Pcdhga8 Per1 Pink1 Pira1
Plac9 Plekhf1 Plpp3 Plpp7 Plxdc2 Plxnb2 Podn Podnl1 Pomt2 Porcn Prdx4 Prrc2b Prrg2 Ptger4 Rabac1 Rbms1 Rbms3 Rbp1 Rcn1 Rnase4 RP24-160I20.1 Rpl39l Rspo3 S1pr3 Samhd1
Scrg1 Sdc1 Sdr39u1 Selenon Selenop Selenos Septin4 Serpina12 Serpina1d Serpina3c Serpina3f Serpina3g Serpina3n Serpine2 Serping1 Sfrp4 Sgce Sgk1 Slc16a2 Slc45a4 Slc49a3 Slc6a6 Slco2b1 Snai2 Snorc
Spag6 Sulf1 Swsap1 Tgfbr3 Tgoln1 Tlr2 Tmem176a Tmem176b Tmem37 Tmem86a Tnc Tnfsf12 Tnnc2 Tpm1 Trf Ttc33 Tubb4b-ps2 Ubac2 Ucma Vcam1 Wdr86 Wif1 Zfp386 Zfp566 Zfp598

Set: Nestin-Gfp-Peri Gfp-Retic Marrow Stromal GSE48764 1
Study: GSE48764
